Organism: Mus musculus (genes given as human orthologs)
Source: ChEA3 benchmark signatures
Content: genes that go down after a single transcription factor is knocked out, knocked down or overexpressed (GEO study)

Genes (273):
PHGDH, MPV17L2, FLOT1, THSD7A, CDK5RAP1, PPP1R8, H2AC25, MYBPC2, ALDH1A1, PIN4, SIX1, LGALS3, RPS4XP3, SLC66A3, SNRNP35, CD52, DKK2, NFIL3, ATP6V1F, HYI, UPF3A, ADRB1, CSF2RA, RAB4B, SLC35F3,
DSE, WFDC2, OAF, TYW3, FAM20C, PLSCR2, HOXC8, ADH1A, RBM28, MYOM3, PSMB8, NPR3, THBS4, AMPD1, RARRES1, ZBTB16, ACTA1, PRR32, SFRP5, RARRES2, ATP1A4, PINK1, KCNJ14, ATP2A1, GLIS3,
PCOLCE, MMP12, LYPD6B, SOCS3, KLF14, HOMEZ, LEP, KRT10, SVIP, SNHG3, NAA38, MEA1, S100A6, SAP130, CPA2, GAMT, PFDN1, SNCG, PRG4, GPX8, NELFE, NMI, MOGAT2, ECSCR, MYL9,
NACA, SCAND1, FFAR2, CYTL1, LTBP3, EAPP, MEST, KCNH2, GMPR, ITGA7, TNNI2, CXCL14, HSPA2, SNTA1, EHBP1, IFT74, GDPD5, LRRC8D, SRPX2, ELOB, CAVIN3, PKIG, ZBTB22, ALCAM, H2BC4,
IGSF6, ACTN3, ZNHIT2, CCL8, H4C3, S1PR5, NOL3, NUPR1, LENG1, FAM107A, ENO3, GSTM2, RASD1, RPL39L, SERPINE1, TPH2, RET, CNKSR1, MYH1, DYNLRB1, GPR155, FHIT, RGS19, CYGB, SNORD104,
PLVAP, CEBPA, INMT, FOLH1, MYOT, FSD2, IL2RG, FKBP2, OTUD1, MYOM2, SRBD1, RPS21, PET100, SLC16A12, MRPS6, PPP1R14A, NEXN, CD300LF, CLCA3P, THY1, TNNC2, EVA1B, SPAG7, CRTAC1, SUCNR1,
ANKRD29, LY96, OLFM1, POLR1HASP, XDH, SNRPD1, FBXO2, RGCC, DEFB1, PVALB, NNAT, TIMP4, MT2A, CORO1A, BMX, DHDH, GSC, APOBEC1, MND1, RAI2, PGAM2, MRAS, UBALD2, RAB13, ELMO3,
HEBP1, HSPB6, UQCC5, SLC6A13, NDUFB10, PRRG3, ARG2, MAPK4, HSPB2, EHD1, MYL4, MAP3K6, NENF, NKAPL, HRCT1, TNNT3, MYOM1, BAHD1, ARG1, CDKN1A, TMEM256, CKMT2, GPATCH4, ANO8, MLIP,
EMC10, RTN2, PM20D2, SLC22A3, EID2, CD99, HMGB1, TPM2, DCST1, FBXL14, ASB12, IDO1, MYL1, CLDN4, CHCHD6, MATN2, ARHGEF37, TUBA1A, DMRT2, S100A11, NEB, PRELP, LIG4, GPS2, POMP,
IFITM2, ORM1, CKM, HOXC4, SPACA1, RTN4RL1, SPRR1A, SERF2, NNMT, ADAMTS5, RBMXL1, MTERF2, IFT43, MYH4, RSPO1, EPS8L1, CDC42EP1, DHRS7C, MMP15, PSMB10, FABP5, FAIM, CCN1, MBLAC1, OFD1,
OS9, MRPL20, CCL11, SLC2A13, AIF1, RASSF9, CCDC59, GFI1, CASQ1, TEX11, SFTPD, MYL11, VGLL3, SELENOW, LYPD6, CWC22, LGALS3BP, BLOC1S1, CELA1, MYO1C, CRYAB, TRIM63, SYNPO2

Experiment: RARB KO MOUSE GSE19925 CREEDSID GENE 2999 DOWN
